Gene set: Rp1 KO mouse GSE128 sample 1776
Species: Mus musculus
Database: Enrichr library Gene Perturbations from GEO
Study: GSE128
Set type: genes differentially expressed after knockdown, knockout, mutation or overexpression of the named gene
Resource: http://www.ncbi.nlm.nih.gov/geo/

Up-regulated or higher (303):
Abca4 Acaa1a Ache Actg2 Adprh Ahcyl1 Aldh1a1 Aldoa Aldoc Amy1 Anapc11 Anxa1 Ap4s1 Apoe App Arglu1 Arl2bp Arl3 Atf4 Atox1 Atp1b3 Atp5f1a Atp6v0c Atp6v1g1 Banf1
BC094435 Bcat1 Brk1 Brox Bsg Cacna2d3 Cadps Calb1 Calb2 Calm2 Calm3 Camsap1 Cars1 Cct4 Cdk16 Cdk2ap2 Cep250 Chd7 Chga Chgb Chmp2a Clk1 Clu Cnih1 Cog6
Cpe Cryaa Cryba1 Csde1 Ctnnb1 Ctsl Cyfip2 Dct Ddx5 Dhrsx Dkk3 Dnaaf10 Dnajc7 Dnm1 Drd4 Dstn Dynlrb1 Rho Eef1a1 Eef1a2 Efna3 Ei24 Fkbp8 Fth1 Gabarapl1
Gabrg2 Gad1 Gapdh Ghitm Gja1 Glrb Gm10845 Gm11353 GM19558 Gm4354 Gnai2 Gnas Gnat1 Gnat2 Gnb5 Gng3 Gng5 Grb7 Gstm1 Gstp1 Guca1a Guk1 H1f2 H2ac6 H2bc4
Hba-a1 Hba-a2 Hbb-b1 Hbb-b2 Hgs Hint1 Hmgn1 Hnrnph3 Hnrnpl Hsbp1 Hsp90aa1 Hsp90ab1 Hspa1a Hspa4l Hspa5 Hspa8 Hspd1 Ice1 Ier3 Igf1r Igf2bp2 Isca2 Ist1 Itm2b Itm2c
Kcnab2 Kdm5b Kpna2 Lamp1 Laptm4a Laptm4b Dld Lgmn LOC674800 Lsm4 Maea Maged1 Map4 Meg3 Mfge8 Mir686 Mt2 Mypop Naxe Ncdn Ndfip1 Ndrg4 Ndufc1 Ndufs2 Nedd4l
Nefh Nefl Nisch Nomo1 Nptn Nsf Nucleolin Opn1mw Ormdl3 Paip2 Park7 Pax6 Pcp4 Pdc Pdcd4 Pde6a Pde6g Pdhb Pdia3 Pfkl Pfkp Pgam1 Pgk1 Phpt1 Pja1
Pkm Pkp4 Pla2g1b Plac9 Plk3 Pmel Polr2g Pomp Ppa1 Ppia Ppp1cc Ppp2r1a Ppp3cc Prdx5 Prdx6 Prdx6b Prkar1a Prnp Psma3 Psmc6 Psmd1 Ptgds Ptma Pttg1 Qdpr
Rab14 Ramp3 Ran Rap1gap Rcvrn Reep6 Rfc2 Rmc1 Rnaset2a Rnf10 Rnf11 Rnf167 Rnf181 Rnf8 Rom1 Rpl10 Rpl13 Rpl19 Rpl21 Rpl27a Rpl27a-ps4 Rpl28 Rpl3 Rpl37a Rpl5
Rpl6 Rpl7 Rpl8 Rplp1 Rps10 Rps11 Rps24 Rps27a Rps3a1 Rps6 Rsrp1 Rtn3 Rxrb Scg2 Scn1b Scoc Sdc4 Sema4f Septin4 Serpina3n Sh3bp1 Slc25a11 Slc25a25 Slc25a4 Slc39a7
Snap25 Sncg Snrpb Snu13 Snx3 Socs5 Sod1 Sparc Sparcl1 Spop Sprr1b Sprr2e Sptbn1 Srsf5 Srsf6 Sstr4 Strap Stxbp1 Surf4 Tfap2b Thy1 Timp3 Tkt Tmed4 Tmem129
Tmem229b Tmem38b Tnfaip3 Tob1 Tpi1 Tpt1 Tspyl4 Tuba1a Tuba1b Uba1 Ubb Ubc Ubl3 Uchl1 Unc119 Uqcrh Usp2 Usp33 Vtn Xist Ybx3 Yipf3 Ywhae Zfand5 Zfp706
Zfr Znhit2 Zwint

Down-regulated or lower (297):
2610042L04Rik, 2610524H06Rik, 6430706D22Rik, Aatk, Abcg1, Abhd14a, Abhd16a, Acadm, Aco2, Actg1, Adcy6, Anapc5, Ankrd33b, Ap1b1, Ap2a2, Ap2m1, Apbb1, Aplp2, Arl6ip1, Armc1, Atg12, Atp5mj, Atp5po, Atp6v0d1, AW549877,
Azin1, Basp1, BC017643, BC023829, Bmi1, Cacnb2, Cadm1, Calm1, Camk2b, Cask, Ccndbp1, Cd164, Cd24a, Cdh2, Chchd3, Chd4, Cirbp, Ckb, Cltc, Cnot1, Copa, Cox6a1, Cox6c, Cox7a2, Cox7a2l,
Cpt1a, Cript, Crx, Crybb2, Crygb, Crygc, Cryge, Crygs, Cstpp1, Ctnnd2, Cuedc1, Dbi, Ddb1, Ddit4, DXErtd242e, Dync1h1, Dynll1, Dynlt1a, Edem3, Eid1, Eif2s3x, Eif3c, Eif4a2, Elob, Eml5,
Eno1b, Epb41, Epn1, Ercc2, Erdr1x, Erh, Ewsr1, Fabp5, Fabp7, Fam107b, Fam76b, Farsa, Fkbp3, Foxo3, Ftl1-ps2, Rufy3, Fyttd1, Gabarap, Glo1, Gm10709, Gm11847, Gm15772, Gm2897, Gnb1, Gnb2,
Gnb3, Gpx4, Grina, Gsk3a, H3f3a, H3f3b, Hdac5, Higd2a, Hmgb3, Hmgcs1, Hmgn2-ps1, Hmox1, Hnrnpd, Ift172, Ilf3, Impdh1, Insm1, Jagn1, Jarid2, Jtb, Kdm3b, Kif1a, Kif5b, Ldha, Limk1,
Llgl2, Lpgat1, Lsm14a, Lsm14b, Lypla2, Maf1, Mapk6, Marcks, Marcksl1, Matr3, Med27, Memo1, Mest, Mip, Mknk1, Pfn2, Mrfap1, Msi1, Mthfr, Mxd4, Myef2, Myt1, Napa, Nckap1, Ndrg1,
Ndufa7, Ndufa9, Ndufs3, Necap1, Nek7, Neurod1, Neurod4, Nfyc, Nipsnap2, Nlk, Nnat, Nop10, Nrep, Nutf2, Ociad1, Oga, Opn1sw, Pabpc1, Pabpn1, Pak1ip1, Parp2, Pcbp2, Pcdhga10, Pea15a, Pgm2,
Pias3, Pkia, Plekhb2, Plgrkt, Plxna2, Pnrc2, Pold2, Polr2k, Ppef2, Ppp2r2b, Ppp2r5c, Prdx1, Prkab1, Prkaca, Prp2, Prph2, Psma6, Psmb3, Psme4, Ptms, Ptp4a1, Ptpro, Rab4b, Rac1, Rack1,
Rbm3, Rnf141, Rnf145, Rnf38, Sag, Rnps1, Rogdi, Rpl22l1, Rpl23a, Rpl41, Rps15a, Rps18-ps6, Rps26, Rps27rt, Rps28, Rps3, Rps6ka2, Rraga, Rsph1, Rtn2, Rtn4, Runx2, Sat1, Schip1, Sec61a2,
Sec61b, Selenof, Selenot, Sft2d1, Sgta, Slc32a1, Slc35b1, Slc3a2, Snapin, Snhg6, Snrk, Snrp1c-ps2, Sp3, Sptan1, Srebf1, Add1, Srpk2, Ssr3, Stk40, Supt6, Me1, Thrap3, Timm23, Tle5, Tm7sf3, Tmem230,
Tmem250, Tmsb10, Tmsb4x, Tnks2, Tnpo1, Tnpo2, Tomm7, Top1, Tpp1, Tradd, Trak1, Trappc1, Trnt1, Tspan9, Ttc3, Tuba1c, Tubb2a, Tubb3, Tubb4a, Tubb5, Tubg1, Tulp1, U2af2, Uba2, Ube2n,
Ube2v1, Ubl5, Ufc1, Ugdh, Usp22, Vbp1, Vmp1, Vopp1, Vps26a, Vps29, Wbp1, Wdr6, Xpr1, Ybx1, Yipf4, Ywhag, Ywhaz, Zfp385a, Zfp444, Zfp871, Zfp960
